Gene set: 9hr nimesulide
Species: Rattus norvegicus
Database: Enrichr library TG GATES 2020
Set type: genes differentially expressed in rat or human cells and tissues after a compound
Resource: https://toxico.nibiohn.go.jp/english/

Genes (1486):
Aass, Abat, Abca1, Abcb1a, Abcd1, Abcd4, Abcg5, Abcg8, Abhd13, Abhd15, Abhd3, Abhd5, Ablim1, Ablim3, Abtb3, Acacb, Acad10, Acat2, Acbd4, Acer2, Acmsd, Aco2, Acot1, Acot12, Acot13,
Acot2, Acot3, Acot4, Acsl3, Acsl5, Acss2, Actn1, Actn4, Acyp2, Adam17, Adamts5, Adamts7, Adamts9, Adap2, Adcy10, Add3, Adgre5, Adgrf5, Adgrl2, Adgrv1, Adh1c, Adh4, Adh7, Adipor2, Adora2b,
Adra1b, Aebp2, Aff4, Afg3l2, Aftph, Agl, Ago1, Aif1, Aimp2, Ajuba, Akap1, Akap11, Akap8l, Akip1, Akr1c12, Akr1c3, Akr1d1, Alad, Aldh1b1, Aldh5a1, Aldoa, ALDR5, Alkbh1, Alkbh2, Alpl,
Amacr, Amigo1, Ammecr1l, Amot, Angpt2, Angptl2, Angptl4, Ankrd24, Ankrd33b, Ankrd37, Ankrd44, Ankrd46, Anks1a, Anks4b, Anp32a, Antxr2, Anxa2, Anxa3, Aopep, Ap1ar, Ap1s2, Ap3b1, Apbb1ip, Api5, Aplnr,
Apobec1, Aqp8, Aqp9, Arap1, Por, Arhgap21, Arhgap24, Arhgap26, Arhgap42, Arhgdib, Arhgef19, Arhgef26, Arhgef3, Arl4a, Arl6ip1, Armc9, Arpin, Arrb2, Asf1a, Asl, Aspg, Asph, Asrgl1, Atad2, Atad3a,
Tat, Atg4d, Atl2, Atl3, Atosa, Atp1b1, Atp23, Atp6v0a2, Atp6v1h, Atpaf1, Atrn, Atrx, Atxn1l, Avpr1a, B3glct, B3gnt2, B4galnt1, B4galt1, Bag2, Bbs2, Bbs9, Bcar1, Bche, BCL2A1A, Bdh1,
Bet1l, Bfar, Bloc1s2, Blvra, Bmf, Bnip3, Bnip3l, Bop1, Brcc3-ps7, Brd4, Btbd2, Btg2, Btrc, C11h21orf91, C13h1orf115, C1h11orf24, C1h19orf12, C1rl, C20h6orf136, C2cd2, C2cd2l, C2h1orf162, C2h4orf46, C4bpb, C4h2orf68,
C5h1orf210, C7h19orf25, C8h11orf65, Ca14, Ca5a, Camk2d, Cant1, Caprin2, Card19, Carhsp1, Cars1, Casp8, Cav2, Cblb, Cbx1, Cby1, Ccar1, Ccdc107, Ccdc120, Ccdc125, Ccdc186, Ccdc66, Ccdc86, Ccl24, Ccl9,
Ccnd1, Ccnd2, Ccndbp1, Ccne1, Ccne2, Ccng1, Ccny, Ccnyl1, Cct8, Cd37, Cd38, Cd86, Cd93, Cdc23, Cdc37l1, Cdh17, Cdh2, Cdip1, Cdk2ap2, Cdkl5, Cdkn1a, Cdkn3, Cebpb, Cebpz, Cela1,
Cenpk, Cep104, Cep15, Cep152, Cep164, Cep250, Cep70, Cep76, Cetn2, Cfap20, Cfl2, Cflar, Cgn, Cgref1, Chac1, Chac2, Chchd7, Chd7, Chd9, Chek1, Chic2, Chka, Chmp1b, Chpt1, Chuk,
Ciapin1, Cinp, Cipc, Cirbp, Cklf, Cks1b, Cks2, Clcn6, Cldn10, Cldn25, Cldn3, Clec16a, Clec4a1, Clec4a3, Clic2, Cln5, Clock, Colq, Cmtm3, Cmtm6, Cndp1, Cnksr3, Cnn3, Cnot6l, Cnpl,
Cobl, Cog4, Cog5, Copg2, Coq10b, Coq8a, Corin, Coro1a, Cotl1, Cpn1, Cpsf2, Cpt1a, Cpt1b, Cpt2, Crat, Crebzf, Creg1, Creld2, Crip1, CRXOS, Cryl1, Csgalnact2, Csrp1, Ctc1, Ctdp1,
Cth, Ctps1, Ctr9, Ctsl, Cul2, Cxcl10, Cxcl11, Cxcl12, Cxhxorf38, Cyb5b, Cyfip2, Cyp26a1, Cyp26b1, Cyp2f4, Cyp3a23-3a1, Cyp4a3, Cyp4b1, Cyp4f17, Cyp51, Cyp8b1, Daam1, Dact2, Dapk2, Dars2, Dbp,
Dbt, Dcaf13, Dcaf7, Dcakd, Dclre1a, Ddah1, Ddb2, Ddc, Ddx17, Ddx21, Dedd2, DENN2B, Depdc7, Desi2, Dffa, Dgat1, Dgkz, Dhcr7, Dhdds, Dhrs3, Dhx35, Dhx36, Dipk1c, Dixdc1, Dlg3,
Dnaaf9, Dnaja3, Dnajc11, Dnajc21, Dnajc4, Dnajc9, Dnmt1, Dock10, Dpys, Dpysl2, Dram1, Dram2, Dstl1, Dtx3l, Dtx4, Dtymk, Dusp19, Dusp6, DYNLT1A, Ech1, Eci1, Ecpas, Edem1, Ednrb, Edrf1,
Eef2k, Efna5, Ehbp1, Ehmt2, Ei24, Eif1-ps3, Eif1a, Eif1ad, Eif2ak4, Eif2b3, Eif4e3, Eif4ebp3, Eif5b, Elapor1, Elavl1, Ell2, Elmo3, Eloc, Emc6, Emc9, Emcn, Eml4, Emp3, Enc1, Enpp5,
Entpd4, Eny2, Eola1, Epb41, Epb41l1, Epha2, Eppk1, Erg28, Erlin1, Erlin2, Esrra, Etfbkmt, Etfrf1, Eva1a, Evi5, Evl, Exosc5, Exosc8, Extl1, Fabp12, Fabp7, Fads1, Fads2, Fam111a, Fam117a,
Fam117b, Fam149a, Fam20c, Fam220a, Fam222a, Fam43a, Fam89a, Fastkd2, Faxdc2, Fbxl3, Fbxl6, Fbxo21, Fbxo30, Fbxo5, Fcer1g, Fcgr1a, Fcgr3a, Fdft1, Fdps, Fgf1, Fgf21, Fgfr2, Fgr, Fh, Fitm2,
Fkbp4, Fkbp5, Flad1, Flcn, Flii, Flna, Fmo2, Fmo3, Fmo4, Fn3k, Fn3krp, Fndc3a, Fnip1, Fosl2, Foxa1, Foxa3, Foxh1, Foxo1, Foxred1, Fra10ac1, Frk, Frmpd4, Fsd1l, Fstl1, Fxyd2,
Fxyd6, Fyb1, Fyn, Fzr1, Gabarapl1, Gadd45a, Gadd45b, Galm, Galnt11, Gart, Gas2, Gas6, Gask1b, Gatad1, Gbp2, Gbp7, Gck, Gclc, Gclm, Get1, Gfra1, Gfra3, Ghitm, Gimap4, Gins4,
Gipc3, Gjb2, Gkap1, Gldc, Gls, Glt8d1, Glyat, GM44505, Gmcl1, Gmfb, Gmppb, Gmps, Gna14, Gnat1, Gnb5, Gne, Gngt2, Golim4, Golm1, Golph3l, Got1, Gpatch2, Gpbp1, Gpc4, Gpcpd1,
Gpd1l, Gpd2, Gphn, Gpr108, Gpr155, Gpr68, Gprc5c, Grem2, Gsap, Gsdmd, Gskip, Gsr, Gstp3, Gstt2, Gtf2h1, Gtpbp4, Gucd1, Gucy1b2, Gyg1, Gypc, Gys2, H2AW, H6pd, Hacd2, Hagh,
Hamp, Hao2, Hccs, Hcfc2, Hck, Hdac11, Hdac2, Hdhd3, Heatr1, Heca, Hectd2, Helz2, Hes1, Hes6, Higd1a, Hip1, Hipk2, Hivep1, Hltf, Hmces, Hmgcs1, Hmgn3, Hmox1, Hnf1a, Hnrnpa1,
Hnrnpdl, Hnrnpm, Hnrnpu, Homer1, Hpgds, Hps4, Hpse, Hsd17b2, Hsd17b6, Hsdl2, Hspa13, Hspa1a, Hspb8, Hsph1, Htatip2, Hycc2, Icam2, Id4, Idh3a, Idi1, Ifgga2l1, IFI211, Ifi35, Ifi44, Ifi44l,
Ifit2, Ift140, Ift25, Iftap, Igfals, Igip, Igll2, Igtp, Ikbip, Il10rb, Il17ra, Il1r1, Il1rn, Il33, Impa1, Impact, Ing1, Inhba, Inpp5b, Insig2, Iqgap1, Iqsec1, Irak3, Irf1, IRGM1,
Irgm2, Irx1, Isg20, Islr, Itga6, Itgal, Itgb5, Itpr1, Jcad, Jpt2, Jun, Kank2, Rerg, Kcnj8, Kctd6, Khdrbs3, Khnyn, Kiaa1671, Kif21a, Kifc2, Klc4, Klf10, Klf11, Klf12, Klhl7,
Klrg1, Kmo, Kng2, Krt79, Kyat1, L3hypdh, Lama3, Lamc1, Lamtor3, Lap3, Large1, Larp1, Lats1, Lcmt1, Lcp1, Lcp2, Ldaf1, Ldlr, Lenep, Leprot, Lgals2, Lgals8, Lgalsl, Lgr4, Lgsn,
Lig3, Lilra5, Lima1, Limk2, Lims1, Lims2, Lin7a, Lin7c, Litaf, Lix1l, Lman2l, Lmcd1, Lmnb1, Lmo4, Lmo7, LOC100361067, LOC100909491, LOC100910558, LOC100910973, LOC100911627, LOC100912041, LOC100912151, LOC100912167, LOC102546432, LOC102546784,
LOC102546843, LOC102547113, LOC102547700, LOC102550246, LOC102550606, LOC102554026, LOC102555928, LOC500013, LOC684841, Lpar6, Lpl, Lrat, Lrig1, Lrp11, Lrp2, Lrp5, Lrrc42, Lrrc45, Lrrfip1, Lrrn3, Lrsam1, Lsp1, Lsr, Lss, Ltv1,
Ly86, Lypd1, Lysmd4, Lyst, Lyz2, Maff, Mafg, Mafk, Maged2, Magi3, Man1a2, Man2a1, Manba, Manea, Map2k6, Map3k12, Map7, Mapk9, Mapkapk2, Marcks, Mbnl2, Mbnl3, Mbp, MCHM2, Mcm4,
Mcm6, Mcrip2, Mcts2, Mdh1, Mdm2, Me1, Me3, Med31, Mef2d, Meis1, Mest, Mettl15, Mettl23, Mettl5, Mettl8, MFSD14A, Mfsd2a, Mgat4b, Mgp, Micu2, Micu3, Miga2, Mink1, Minpp1, Mki67,
Mknk1, Mknk2, Mllt3, Mlxipl, Mlycd, Mmgt1, Mmgt2, Mmp15, Mospd3, Mpdz, Mpg, Mpst, Mrm3, Mrpl39, Mrpl47, Mrps2, Mrs2, Msh3, Msmo1, Msrb2, Mtfmt, Mtmr7, Mtpap, Mtrf1l, Mtx3,
Mvd, Mvk, Mxd4, Mxi1, Myadm, Mycbp2, Myo18a, Myo1b, Myo1e, Myo5b, Myorg, Myrf, N4bp2l1, Naa20, Nabp1, Nap1l1, Nat8, Nat8f4, Nat8f5, Nav2, Nbn, Ncdn, Nceh1, Ncor1, Ndst1,
Ndufaf4, Nectin2, Nfe2, Nfe2l2, Nfib, Nfkbib, Nfyb, Nhsl3, Nifk, Nip7, Nlk, Nlrc5, Nme3, Nmi, Nmral1, Nmrk1, Nnmt, Noc2l, Nol12, Nolc1, Nploc4, Nprl2, Nqo2, Nr0b2, Nr1h3,
Nr1i2, Nr1i3, Nr2c1, Nr2c2ap, Nr2f6, Nr3c1, Nrep, Nsdhl, Nt5e, Ntng1, Ntpcr, Nudt16l1, Nudt18, Nudt2, Nudt5, Nup88, Oaf, Oaz2, Ociad2, Ogfrl1, Ogt, Olr59, Onecut1, Onecut2, Orai1,
Omd, Os9, Osgin1, Otub2, Otud1, Otud6b, Oxld1, Oxnad1, P2rx7, P2ry14, P2ry2, Pa2g4, Pabpc1l2a, Pacsin2, Pacsin3, Pak1ip1, Pald1, Palld, Palm2akap2, Pals2, Papss1, Parp1, Parp14, Parp16, Parp9,
Pawr, Paxip1, Pbx2, Pced1b, Pcf11, Pclaf, Pcmt1, Pcsk6, Pcsk9, Pdcd4, Pde3b, Pde6d, Pde8a, Pdhb, Pdia5, Pdk4, Pdp2, Pdxp, Pdzd11, Pea15, Peli2, Per2, Pex11a, Pex16, Pex26,
Pex3, Pfkfb1, Pfkfb3, Pgap2, Pgrmc2, Phaf1, Phldb2, Phtf1, Pigy, Pip4k2a, Pip4k2b, Pitpnm1, Pkdcc, Pklr, Pla1a, Pla2g12a, Pla2g15, Pla2g4a, Plaa, Plaat3, Plau, Plaur, Pld1, Plekhb1, Plekhf1,
Plekhg3, Plgrkt, Plin2, Plin5, Plpbp, Pls1, Plxna2, Plxnb2, Pmepa1, Pmm1, Pmvk, Pnkd, Pno1, Pnpla3, Pnpla8, Pofut2, Poglut3, Pola2, Pold2, Polr1f, Polr3a, Polr3g, Polr3k, Pomk, Ppan,
Ppara, Ppargc1a, Ppargc1b, Ppcs, Ppdpf, Ppfibp2, Ppif, Ppih, Ppm1b, Ppm1k, Ppm1l, Ppox, Ppp1r14a, Ppp1r15a, Ppp1r15b, Ppp1r26, Ppp1r27, Ppp1r3b, Ppp2ca, Ppp2r2d, Ppp2r5a, Ppp2r5e, Pptc7, Praf2, Prelid2,
Prelid3b, Prelp, Prim2, Prkaa1, Prkaca, Prkcb, Prkd3, Prkra, Prlr, Prmt2ip, Prmt3, Proser2, Prps2, Prr12, Prr5, Prune2, Prxl2a, Prxl2c, Psat1, Psd3, Psmb8, Psmb9, Psmd12, Psmd14, Psmg3,
Pspc1, Psph, Ptdss2, Ptger3, Ptgr1, Ptgr2, Ptgs1, Ptpdc1, Ptpn21, Ptpn3, Ptpn6, Ptprc, Ptprd, Ptprf, Ptprn, Ptpro, Ptrh1, Pvr, Pxmp4, Pxylp1, Pycard, Qrsl1, Qsox2, R3hdm2, Rab13,
Rab21, Rab30, Rab38, Rab3gap1, Rab40b, Rabep1, Rabgap1, Rabgap1l, Rabgef1, Rabl2, Rac2, Rad17, Ramac, Rapgef4, Raph1, Rasgef1b, Rasl10a, Rassf1, Rassf4, Rbm39, Rbm48, Rbm5, Rbms2, Rbpms, Rcan1,
Rcbtb1, Rcbtb2, Rcc1l, Rcor1, Rdh10, Rdx, Rell1, Reps2, Retreg1, RGD1559600, Rgs2, Rhbdd1, Rhbdf1, Rhobtb1, Rhof, Rig1, Rin2, Ripply1, Rnaseh2a, Rnf103, Rnf125, Rnf126, Rnf141, Rnf144a, Rnf170,
Rnf181, Rnf213, Rnf217, Rnf4, Rnmt, Rnpc3, Rpp21, Rpp40, Rps6ka3, Rpusd3, Rrp1, Rrp12, Rrs1, Rsbn1, Rsrp1, Rtn4rl1, Rtp3, S100a11, S100pbp, S1pr1, S1pr2, Sack1h, Sall1, Sar1b, Saxo6,
Sbk1, Sbspon, Scap, Sclt1, Scly, Scoc, Scrn2, Sdad1, Sdc1, Sdc2, Sdc4, Sdr39u1, Sds, Sec11a, Sema4a, Sephs2, Serpina7, Serpinb9, Serpine2, Serpinh1, Sesn1, Sfmbt1, Sfxn5, Sgk1, Sgms1,
Sgsm2, Sh3bgrl3, Sh3bp4, Sh3pxd2b, Shank2, Shf, Shisa3, Shld2, Siglecf, Sik2, Sirpa, Skap2, Slain2, Slbp, Slc10a2, Slc12a3, Slc13a3, Slc13a4, Slc13a5, Slc15a3, Slc16a10, Slc16a12, Slc16a6, Slc17a1, Slc17a2,
Slc17a4, Rfc1, Slc19a2, Slc1a2, Slc1a4, Slc20a1, Slc22a23, Slc22a5, Slc25a15, Slc25a23, Slc25a25, Slc25a29, Slc25a32, Slc25a33, Slc25a37, Slc25a42, Slc25a44, Slc29a1, Slc30a1, Slc34a2, Slc35d2, Slc35e3, Slc38a2, Slc38a3, Slc38a9,
Slc3a2, Slc40a1, Slc41a3, Slc43a2, Slc44a1, Slc44a4, Slc46a1, Slc48a1, Slc49a4, Slc4a1, Slc6a6, Slc7a5, Slc7a7, Slc8a1, Slc9a6, Slco2a1, Slfn5, Smagp, Smarca2, Smc6, Smco4, Smg5, Smim1, Smim22, Smim26,
Smlr1, Smoc1, Smyd2, Snap23, Snapc1, Snrpb2, Snupn, Snx10, Snx24, Snx25, Soat1, Socs2, Sod3, Sorbs2, Sord, Sowahc, Sox4, Sox6, Spa17, Spata24, Spata2L, Spc24, Spg21, Sphk2, Spink1,
Spon2, Spryd7, Spsb1, Sptan1, Sqle, Srebf2, Srek1, Srgap2, Srxn1, Ssbp3, St3gal6, St8sia3, Stac3, Stambpl1, Stard4, Stard7, Stat1, Stau1, Stbd1, Steap3, Stim2, Stn1, Stom, Stx17, Stx2,
Stx4, Dst, Sun2, Supt20h, Svil, Syncrip, Syne1, Sys1, Taf4b, Tardbp, Tars3, Tatdn2, Tbc1d14, Tbc1d15, Tbc1d31, Tbl1x, Tbrg4, Tc2n, Tcea3, Tcf19, Tcf20, Tcf7l2, Tcirg1, TCPM1, Tdrd7,
Tead1, Tecpr1, Tef, Tent5a, Tfb2m, Tfec, Tgfb1, Tgfbr2, Tgif1, Tgm2, Tgoln2, Thbd, Them4, Thnsl2, Thoc5, Thrsp, Thumpd1, Tifab, Timeless, Timm10, Timm17a, Timm21, Timm8a1, Timm9, Tlcd4,
Tle2, Tm7sf3, Tmcc1, Tmcc3, Tmco6, Tmed5, Tmem106a, Tmem106b, Tmem131, Tmem144, Tmem150a, Tmem161b, Tmem163, Tmem218, Tmem38b, Tmem39b, Tmem51, Tmlhe, Tmpo, Tmtc1, Tnfaip1, Tnfaip8l1, Tnfrsf11b, Tnfrsf12a, Tnfrsf1b,
Tnfsf13, Tob1, Tollip, Tom1l2, Tom1l3, Tomm20, Tomt, Topors, Tor3a, Tp53i13, Tpst2, Tra2a, Tradd, Traf3ip2, Trak2, Trib1, Trib3, Trim25, Trim26, TRIM34B, Trim36, Trim45, Trim47, Trim5, Trip12,
Trmt1l, Trmt61a, Trpc2, Trub1, Tsc22d1, Tsc22d2, Tsc22d3, Tsku, Tspan33, Tsr1, Ttc1, Ttc3, Ttc8, Ttc9c, Ttpal, Tubb5, Tut7, Txnrd1, Tyk2, Tyw1, Tyw3, U2af1, Uba6, Ubac1, Ubash3b,
Ube2b, Ube2d1, Ube2e1, Ube2g2, Ube2h, Ubfd1, Ubn2, Ubxn2a, Ugdh, Ugp2, Unc93b1, Upf2, Uqcc4, Uqcc5, Urgcp, Usp21, Usp54, Usp8, Usp9x, Utp14a, Utp18, Utp20, Vamp5, Vasn, Vasp,
Vcpip1, Veph1, Vps26b, Vwa8, Wasf1, Wasl, Wdfy2, Wdpcp, Wdr26, Wdr3, Wdr43, Wdr89, Wrn, Wwc1, Wwc3, Xcl1, Xiap, Xpnpep2, Xpo1, Xpo7, Xpot, Xrcc6, Xylb, Yipf2, Zbtb4,
Zc3h13, Zeb2, Zfand2a, Zfand5, Zfhx3, Zfp213, Zfp260, Zfp287, Zfp367, Zfp385a, Zfp426, Zfp467, Zfp612, Zfp639, Zfp655, Zfp697, Zfp703, ZFP750, Zfp770, Zfp800, Zfp874b, Zfp933, Zfp958l1, Zfpm1, Zftraf1,
Zfyve21, Zhx2, ZMIZ1OS1, Zmym6, Zng1a, Znrd2, Znrf2, Zrsr2-ps1, Zswim6, Zswim7, Zzz3
